Gene list: BRD-A22773530
Species: Homo sapiens
Database: Harmonizome dataset LINCS L1000 CMAP Chemical Perturbation Consensus Signatures
Set type: small molecule perturbation
Association: gene-small molecule associations by differential expression of gene following small molecule perturbation
Measurement: gene expression by L1000 assay

Increased expression (212):
AGPAT3, RXRA, PTCRA, PMS2P5, PRELP, PTGES, RWDD2B, SLC2A8, RFX2, ALS2CL, TREM1, C2orf72, SLC66A2, SH3GLB2, DOLPP1, ALDH3A1, IDUA, CLIC3, SIGLEC5, AP5S1, DNAJB12, SMG7, GPAA1, FOXRED2, RABL6,
SSNA1, GTF3A, CDCA3, DEDD, PRKG2, SCAMP2, APOL6, PTGES2, MST1R, PILRA, PDXK, ALDH3A2, P2RX2, POLDIP2, MSMB, NDC1, ELP5, HGH1, LIN7A, RIBC2, LILRB1, ALG12, SOX21, MAP3K10, SLC19A1,
DLEU1, NUP155, ZBED1, ABHD8, PPCDC, PARP16, H1-0, IRS2, CENPB, ONECUT1, KCNS1, TMEM209, TBC1D22A, OASL, SPR, CD177, PEAK1, FAM53B, HTR1D, GMDS, MCAT, CACFD1, RHOD, ZFX, CNN2,
EXOSC8, SP4, PRAMEF11, XRCC3, CPVL, NHEJ1, CREB3L1, WDR41, HOXA3, SLC68A1, OR1A1, ZFP36L1, ZFTRAF1, MUC4, KHNYN, MRPL57, ADGRE1, AVPI1, TRABD, DRG2, HR, AIMP2, KRT5, GSTM1, CTPS2,
GAMT, CHPF, NR6A1, GPR135, BRD3, PALS1, GCHFR, RAB11B, JMJD4, MST1, FBXL8, VRK2, PLAAT2, CLPB, LILRB3, COCH, SLC22A14, DXO, PLA2G6, PDE8B, RCC1, AP3S1, SLC39A9, CENPA, MYT1L,
ZFP64, POLR2D, CHMP4A, HOXB13, GPX4, CSTA, PMS2P3, RFC3, COQ2, GFUS, PFKL, NADK, HBS1L, RAB30, EIF2S3, LRP3, MRPS11, FGF22, ITPK1, IRF2BP1, BMP8A, NCAPH2, VAPB, MBD3, GPR32,
ANAPC15, HERC5, AKAP3, STT3A, CC2D2B, SIL1, ASMT, SCN2A, CROT, THEM6, SEMA3F, KLHDC3, ZNF37BP, ZBTB7B, RABGAP1L, URM1, PGM5, IZUMO4, TMEM184C, PKMYT1, SLC25A23, FOXJ2, PIK3R1, IRF5, CASZ1,
HACL2, ACBD4, BMAL2, HES2, CBX2, METTL16, IFIT2, CCDC88C, UGGT1, POLR2J2, MCC, CCDC85B, NSMF, ACOT9, NR1D2, SLC50A1, THOP1, ABR, S100P, YIPF2, MYO5C, ARFRP1, FOXC1, ADI1, ERN2,
RAB3D, BTBD2, CD1E, SMAD6, EFR3A, MLH3, SLC41A3, NT5C3A, CDKL2, ACTMAP, GREB1L, CNNM3

Decreased expression (216):
AVL9, DUSP6, MCM2, IGF2R, FAM131A, LIMA1, HIBCH, ALAS1, STX18, PUM1, JUN, SFSWAP, ZFP36, RND3, WDR45B, TBCB, ANKS1A, GNL2, SPG7, PARL, TMEM120B, BTN2A1, MED1, STK17A, PCDH17,
EZH2, PPFIA1, PROM1, GEM, HELZ, NLRP1, RAB7A, SOX17, MAPK9, ECI2, DDR2, COL6A1, HGF, MBTPS1, FGF9, SPRY1, ESYT1, DUSP14, IGF2BP2, FGFR1, ANKRD55, LPAR2, VPS8, TNC, BBS9,
EIF4A2, MMP16, IL11, DYRK2, SLC25A24, CTSL, IST1, CHERP, BSDC1, OLFML3, HADHB, BMS1, IGFBP5, PAFAH1B1, MAN2A1, BEND5, GNG12, DIAPH1, GLYR1, KLC1, LGR5, MSX1, EIF2B5, JMJD1C, RNF4,
MCAM, S100A6, PRKACB, OPN1SW, YRDC, RPAP3, MMP26, MYLIP, JARID2, USP10, NLGN1, NDUFA10, KIRREL1, CYLC1, ETV1, FNDC3B, PSMD2, HMGA2, NDUFB2, ENAH, TNFRSF25, ETV5, PAK2, PDE1C, ACVR1,
AHCYL1, PDS5A, NXF2, ST3GAL1, RAP1GAP, ANK2, ITM2A, DCAF1, TAC1, CCND3, DYNC1LI2, UTP18, MFN1, COPB2, WDR59, PGRMC1, NRIP3, SLC35A1, YEATS2, OGDHL, SRPK1, FNBP4, ACAP2, ABL2, JAK1,
MMP3, NOLC1, CCL2, KRT1, TSC22D2, CD63, TRPV2, VSTM4, HBEGF, PIK3R4, CFI, CXCL14, TMEFF1, APPBP2, CD46, CD248, ELMO2, CD3D, SPARCL1, NAIP, TFPI, COQ9, ZSWIM8, ADAMTS1, FNBP1L,
DLG1, TTC28, MSTN, STAB1, HSP90AB1, SLC2A6, DAB2, SF3B1, TXNRD1, MAPK8IP3, SYT13, KCNH6, PRKAB1, OGFOD1, DDX5, NUP205, CBLN1, PCDHA2, MYL6, NME7, STAT6, HARS2, FBXL5, KIF3B, STX3,
GSDMB, GAGE1, GALNT11, RAD21L1, KDR, C2CD3, KCTD12, TASOR2, TOB1, NEK11, PTN, CRABP2, PRUNE2, PDIA4, FHOD1, CTSK, KIAA0040, PXN, NFS1, DRC9, HOXB6, KRT34, CSNK1E, NCALD, CWC25,
SPTLC1, CERS6, TAF7, SLC38A7, PRDM4, ITGAV, FBXW4P1, ADGRL2, BCAN, PPP2R5A, MAGEF1, NLGN4Y, RNF44, GOLGB1, SLC35B1, CFDP1
